CPC020 PC3 6H-BRD-A50774520-10.0
Homo sapiens, Enrichr library LINCS L1000 Chem Pert

Set type: genes differentially expressed after treatment with a drug or compound
Resource: https://clue.io/

Up-regulated or higher (79):
CAP2 TMEM258 KIF5C IGHM SMNDC1 HOMER2 AMZ2 LOXL1 CASKIN2 PTK2B POLD4 ERLIN1 SMC1A AURKA CRY2 ABCA1 HSPH1 AMACR GATA3 NOSIP C2CD5 CCDC22 RITA1 HEMK1 BSPRY
CAT EP300 ARRB2 ANXA2P1 EPOR AMT C11ORF48 GRID2 CASP1 ERG GLRA3 WASHC3 PHGDH PAGR1 HADHA APOE DCUN1D4 BTN3A3 CCL25 CD81 CRTC3 AKAP9 ADH5 FBL CTF1
NREP CORIN ELAVL1 BAG4 BCR BNC2 CYP3A43 DLGAP4 ALDOB CCR3 MELK CLEC16A AGRN DAZAP2 CLN3 DMWD CACFD1 CDHR1 EML4 MIF ADCY2 SYNGR3 DAP UBE2C ANKRD12
IL27RA FLT1 EZH2 STIMATE

Down-regulated or lower (34):
- ADAMTS7 (ADAM metallopeptidase with thrombospondin type 1 motif 7)
- ARID5B (AT-rich interaction domain 5B)
- ATF1 (activating transcription factor 1)
- BBS10 (Bardet-Biedl syndrome 10)
- BMP7 (bone morphogenetic protein 7)
- COPS7B (COP9 signalosome subunit 7B)
- COPS8 (COP9 signalosome subunit 8)
- DLEC1 (DLEC1 cilia and flagella associated protein)
- DPYSL4 (dihydropyrimidinase like 4)
- DTNA (dystrobrevin alpha)
- ETF1 (eukaryotic translation termination factor 1)
- GFPT1 (glutamine--fructose-6-phosphate transaminase 1)
- HAVCR1 (hepatitis A virus cellular receptor 1)
- HNRNPH3 (heterogeneous nuclear ribonucleoprotein H3)
- ID4 (inhibitor of DNA binding 4)
- KCNJ16 (potassium inwardly rectifying channel subfamily J member 16)
- KNG1 (kininogen 1)
- MAPKAPK2 (MAPK activated protein kinase 2)
- MFSD1 (major facilitator superfamily domain containing 1)
- NCAPD3 (non-SMC condensin II complex subunit D3)
- NPRL3 (NPR3 like, GATOR1 complex subunit)
- NRP1 (neuropilin 1)
- PRKG1 (protein kinase cGMP-dependent 1)
- RADX (RPA1 related single stranded DNA binding protein, X-linked)
- ZNF783 (zinc finger protein 783)
- ZNF787 (zinc finger protein 787)
- ZNF79 (zinc finger protein 79)
- ZNHIT2 (zinc finger HIT-type containing 2)
- ZNHIT3 (zinc finger HIT-type containing 3)
- ZNHIT6 (zinc finger HIT-type containing 6)
- ZSCAN18 (zinc finger and SCAN domain containing 18)
- ZSCAN2 (zinc finger and SCAN domain containing 2)
- ZSCAN5A (zinc finger and SCAN domain containing 5A)
- ZWILCH (zwilch kinetochore protein)
